Gene set: BRD-K64052750_gefitinib_SKBR3_24_h_3.33_um
Species: Homo sapiens
Database: Harmonizome dataset LINCS L1000 CMAP Signatures of Differentially Expressed Genes for Small Molecules
Set type: small molecule perturbation
Association: gene-small molecule associations by differential expression of gene following small molecule perturbation
Measurement: gene expression by L1000 assay

Increased expression (59):
TXNIP, GNAI1, DLK1, GSN, ZNF91, CSF1R, APBB2, MTUS1, RFTN1, PTPN12, DAAM2, ALOX5AP, APPBP2, TLE2, GNA15, ACKR3, BIK, RGS1, LTBP3, PCK1, MS4A4A, PLEKHB1, ZNF652, TF, SESN1,
BHLHE41, CAMK2N1, PLTP, GUSBP3, GALNT6, DEPTOR, NPRL2, RNASE1, IFITM1, MECOM, 1060P11.3, COPA, RAB40B, MSLN, DUSP6, IQGAP1, MYB, DAB2, VPS72, FHL1, MFAP5, SDC4, F2RL1, SCARB2, HSPA2,
JADE2, ARHGDIB, HCLS1, COQ8A, ODAM, MVP, MYO1D, CLDN3, TMPRSS3

Decreased expression (59):
CYP1B1 ANXA1 SEC61G NUSAP1 KLF4 TRIB2 CENPF AMMECR1 FOSB KRT81 TNC CDC20 TGFBI CXCL9 CDK1 HLA-DQA1 KYNU DEPDC1 KIF20A MELK UBE2S CDKN3 ALDH1A2 PTTG1 PRC1
HLA-DQB1 PLK1 PDLIM5 NEK2 DLGAP5 CCNA2 KRT6B CSRP2 CCNF ANP32E PCP4 KRT6A JAG1 S100A7 E2F2 AURKA BTG3 YKT6 LEF1 ASNS TUBB4B HMGB2 TUSC3 EGR2 CEP15
CDC25B SLPI FABP7 CCL2 RRM2 CDCA3 GLIPR1 NR2F6 ODC1
